CPC014 HT29 6H-geldanamycin-10.0
Homo sapiens, Enrichr library LINCS L1000 Chem Pert

Set type: genes differentially expressed after treatment with a drug or compound
Resource: https://clue.io/

Up-regulated or higher (56):
ACTN2, AKAP13, AKAP8L, AKAP9, AMT, APAF1, ATG4B, ATP11B, BBLN, BSPRY, C5, CCDC144A, CD44, CENPC, CHAF1B, CNGB3, CNTN1, CYP1A2, DECR2, DICER1, DVL1, EML3, ENSA, EPAS1, EPN2,
GAPDH, GID8, GLO1, HSP90B1, HSPH1, IDS, IGHM, ITSN1, KNG1, MAPKAPK5-AS1, MBNL1, MELK, MLNR, NREP, OGG1, OSER1, PHGDH, PLS1, POLG2, PRB1, PRKAG2, PSORS1C2, RITA1, RNH1, SMYD3,
SOD2, SPPL2B, STIMATE, TPM1, WASHC3, ZNF586

Down-regulated or lower (34):
ADAP2, AMDHD2, ANGPTL2, ATP2B1, BCLAF1, BHLHE40, CA4, CARMIL1, CCDC40, CCDC81, CCR1, CD27, CDK6, CHRNG, DDIT4, DYRK1B, EPAS1, EPB41L1, ERG28, FAM149B1, FOXG1, GPR22, H4C4, HDAC6, HEMK1,
LPGAT1, NOS3, NRAS, PPP1R17, SMNDC1, ZNF783, ZNF79, ZNHIT2, ZNHIT6
